Organism: Homo sapiens
Source: Enrichr library L1000 Kinase and GPCR Perturbations
Set type: genes differentially expressed after knockdown, knockout, mutation or overexpression of the named gene
Resource: https://clue.io/

Up-regulated or higher (300):
AACS, ABCG5, ABO, ACOXL, ACR, ACTA2, ACVR1B, ADCY10, ADRA1A, AFDN, AKIRIN2-AS1, ALDH1L1, AMELX, ANKRD36BP2, ANXA2P1, AP3D1, AP4E1, APOF, ARHGEF12, ARSD, ATP1B4, ATP5F1B, ATP8B3, AVPR1A, AZGP1P1,
B3GALT1, BET1L, BLZF1, BMP8B, BPNT1, BRSK2, CACNA1A, CACNA1C, CACNA1E, CACNA1G, CASS4, CAT, CCDC121, CDK13, CDK17, CDK2AP2, CFAP68, CIITA, CIRSR, CNOT4, CNTNAP3B, COQ8B, CPEB3, CPLANE2, CRYBA1,
CUL3, CYP2E1, CYP2R1, CYP39A1, CYP7A1, DCTN2, DCX, DLGAP4, DLK2, DNAJC17, DNAJC28, DOP1A, DOP1B, DRD3, EEA1, ELOA2, EPM2A, ETV1, EVI5, EXO5, EXOSC1, F9, FAM204A, FAM224A, FBXL12,
FBXO21, FBXO22, FBXO4, FBXW10B, FCGR1A, FETUB, FLT4, FRK, FSCN2, GAB2, GADD45A, GADD45GIP1, GBX1, GCM2, GHRHR, GLRA1, GLRA3, GNRH1, GPLD1, GPR27, GPR31, GPR32, GPR50, GPR75, GPR85,
GSC2, GTPBP10, H2BC11, H2BC15, H2BC17, H4C13, HCG4B, HCRTR1, HES2, HESX1, HNRNPA3P1, HRH4, HS3ST3B1, IFT140, IFT54, IGHV5-78, IL23A, IMPG1, INVS, IRX5, ITGB1, ITGB8, JRKL, KIAA1654, KLHL21,
KLRC4, KNL1, KPNA5, KRTAP9-9, LATS1, LCOR, LINC01558, LOC100287387, LOC100505960, LOC1720, LOC389906, LPAR4, LRAT, MAGEB3, MAGOH2P, MANEA, MAP1A, MATN3, MCF2L2, METTL8, MFSD12, MGAT4B, MGC4859, MMP20, MPIG6B,
MROH9, MTRF1, MVK, MYCNOS, MYCT1, MYH15, MYO7B, NABP1, NDUFB4, NEUROG2, NEUROG3, NF1, NLGN4Y, NPBWR2, NPHP1, NR6A1, NYX, OR2B2, OR2J2, OR2W1, OR3A1, OR7C1, OR7E19P, P2RX3, P2RY4,
PAFAH2, PARD6B, PCDH11X, PCDHA2, PCDHB17P, PCDHGA11, PDE12, PDE6B, PDE6C, PHF14, PIK3R3, PKD2L2, PLA2G12A, PLA2G4A, PLA2R1, PLAA, POU1F1, PPARA, PPIAL4A, PPP2CB, PPP2R5E, PPP4R2, PRDM10, PSG1, PSG3,
PSG4, PSORS1C1, PTH, PTPRO, PURG, QSER1, R3HCC1L, RAB9BP1, RASAL2, RBM41, RCAN3, RFPL1, RGS6, RHBDL1, RNF39, RPA4, RRAS, RRP12, RUNX1, RXFP3, S100A4, SBNO1, SCRN3, SENP7, SIK2,
SKIL, SLC2A11, SLC2A4, SLC2A6, SMAD5-AS1, SP3P, SPACA1, SPATA31F2P, SPRING1, SRD5A3, STEEP1, STX6, TAAR5, TAF13, TAF5L, TAPT1, TAS2R14, TAS2R9, TBL1Y, TBX1, TBX5, TCFL5, TEF, TESPA1, TEX12,
TIGD6, TLK2, TMEM177, TMEM259, TNFRSF10D, TNP2, TRMT44, TRPC5, TSSK1B, TTTY2, TXNIP, TXNRD1, UCP1, UVRAG, VCPIP1, VENTXP1, VPS53, WASHC4, WNT3, XIAP, XYLB, YOD1, YY2, ZBTB33, ZMYM5,
ZNF112, ZNF157, ZNF214, ZNF221, ZNF225, ZNF234, ZNF254, ZNF322P1, ZNF345, ZNF407, ZNF440, ZNF460, ZNF480, ZNF510, ZNF549, ZNF613, ZNF614, ZNF675, ZNF749, ZNF770, ZNF787, ZNF79, ZNF81, ZPR1P1, ZXDB

Down-regulated or lower (300):
AAK1, AARS1, ABCA2, ABCB8, ABCD4, ADTRP, AFF1, AFP, AGRP, AKR1A1, AKR7A2, ALG5, ANAPC1, ANGEL1, ANKMY1, AOC4P, APBB1, APPBP2, APPL2, ARFGAP2, ARHGAP19, ARR3, ASB1, ASF1B, ASMT,
AUNIP, BASP1, BCL9, BIN3, BIRC5, BLMH, BORCS8, BSN, BTN1A1, C11ORF48, C1orf174, C5orf15, CACNG1, CD320, CD81, CDC20, CDC23, CDC25B, CDCA8, CHRNA6, CHST8, CKS1B, CLASP2, CLUHP3, CMC2,
COPS6, COX8A, CPS1-IT1, CRYBB2P1, CRYGA, CUBN, DCAF11, DCAF15, DDX39A, DDX54, DEK, DHX58, DLEU1, DNPH1, DPAGT1, DR1, DRG1, E2F1, EEF1AKMT2, EEF1G, EGOT, EML3, ENOSF1, ENTPD2, EWSR1,
EXO1, FAM111A, FANCC, FARS2, FBXL15, FLCN, FNDC3A, FRG1, FXYD7, GABRR2, GCH1, GDF5, GGA3, GLI1, GLUD2, GMEB1, GNAI2, GP1BA, GRIP2, GTSE1, GZMH, HAUS4, HAUS5, HGH1, HIF1AN,
HJURP, HLA-E, HMBS, HMG20A, HMGB3P1, HMGXB4, HOXD9, HPRT1, HPS4, HTR5A, HTT, HUNK, IBA57, IGF1R, IL22, IQSEC1, ITGAE, ITGAL, ITPR1, ITSN2, JRK, KCNQ4, KHDRBS3, KHK, KIF15,
KIF5C, KIFC1, KIR2DS5, KLF12, KLHL3, KLK15, KPNA2, KRABD4, LCMT1, LETM1, LHPP, LIG3, LMX1B, LRRC20, LSM1, LSM14A, LSM2, LSM4, LYZL6, MADCAM1, MAGEH1, METTL4, MID1, MKI67, MKRN1,
MKS1, MLEC, MOGAT2, MRE11, MRPL12, MRPS31, MTF2, MTMR6, MYO1C, NCAPH, NCDN, NCKIPSD, NCOA3, NDC1, NDE1, NFKB2, NKX6-1, NOS3, NPFFR1, NRF1, NT5M, OAZ1, OBP2A, OGG1, OR10C1,
OR7E36P, ORC6, P2RY10, PAFAH1B3, PAK1, PAK6, PANK4, PARD3, PCDHA3, PCIF1, PDCD2, PDIA6, PDLIM2, PDSS1, PFDN1, PGK2, PHGDH, PIK3C2G, PIN1P1, PIWIL2, PKMYT1, PLIN2, PLK1, PLK4, PLSCR1,
POLD3, POLE, POLG, POLQ, POLR2A, POMT1, PPIB, PPP3CB, PRDX3, PRRC2A, PRSS3, PTTG3P, PXMP2, PYCR3, R3HCC1, R3HDM1, RAD9A, RAMP2, RASSF7, RBBP8, RBP3, RECQL4, RNF123, RPF1, RPL13A,
RPL15, RPL21, RPL30, RPS20, RPS29, RPS6, RPS7, RRM2, RUNDC3A, RXRG, SCNN1G, SDHA, SDHB, SELENOF, SENP3, SERINC3, SETD1A, SFI1, SFXN1, SHPK, SIGIRR, SLC22A14, SLC9A5, SLC9A6, SMG6,
SND1-IT1, SNRPA1, SNRPD3, SNX6, SP140, SPCS1, STAG3L1, STARD3, STXBP6, SURF1, SUZ12, SVEP1, SYDE1, TCP10L3, TECPR2, TEDC2, TEX11, TEX264, THRAP3, THSD7A, TIAL1, TIMM9, TMEM238L, TMEM63A, TMEM94,
TNS2, TOP3A, TP53TG5, TRAIP, TREX1, TRIM33, TSNAX, TSPAN4, TSPAN9, TTC23, TXN2, UBOX5, UBR7, UTS2, VPS37A, WDR12, WDR59, XRCC3, ZBP1, ZCWPW1, ZDHHC18, ZFTRAF1, ZMYM3, ZNF3, ZNF783

Set: CHRM1 knockdown 96h A549
